Organism: Homo sapiens
Source: Harmonizome dataset CMAP Signatures of Differentially Expressed Genes for Small Molecules
Set type: small molecule perturbation
Association: gene-small molecule associations by differential expression of gene following small molecule perturbation
Measurement: gene expression by microarray

Increased expression (100):
HR, PAWR, OBSL1, JAK3, DUSP1, SPART, MT1H, TEF, MGAT3, PLCG1, RUNX1, SLC48A1, IDS, CYP4F12, TADA3, MYOZ3, CAMK2B, GSTM5, CXCL2, KLF6, TLR2, FHL3, CNTFR, LPCAT4, CCL22,
ZNF287, KLF4, MAPK14, GNAO1, OR1G1, SAPCD1, ESR1, CALHM2, OR2S2, PEX3, SRGAP3, TNS4, PREX2, GGT1, PAPPA2, CNGB3, KMT2A, PSG6, KIF1C, SHOX2, PHLPP2, RAB6B, DHX34, MON2, PLAT,
CSF2RB, LCAT, CXCL3, ANGPTL4, ALDH1B1, KPNA5, SCNN1A, CDHR2, NUMA1, DCHS2, FCGR2C, ADPRH, KLF13, ZIM2, EGFL7, CCR7, FKBP5, CADM3, PRELP, COL17A1, ABCD4, DOCK9, SCD, AQP3, CHAT,
GAS1, MC1R, ING4, SNTB1, PER1, NEK9, ADAM20, ARSA, ZER1, BCL2L10, NNMT, SEMA5A, ZNF506, TACC1, GDPD2, GNAQ, ATP10B, PTN, TNXB, MEAK7, ALOXE3, CFH, GAL, GRM8, KLHL25

Decreased expression (98):
- ADAMTS12 (ADAM metallopeptidase with thrombospondin type 1 motif 12)
- ADGRB2 (adhesion G protein-coupled receptor B2)
- ADGRL2 (adhesion G protein-coupled receptor L2)
- BCHE (butyrylcholinesterase)
- BMP4 (bone morphogenetic protein 4)
- C14orf93 (chromosome 14 open reading frame 93)
- C8orf44 (chromosome 8 putative open reading frame 44)
- CACNG1 (calcium voltage-gated channel auxiliary subunit gamma 1)
- CBLIF (cobalamin binding intrinsic factor)
- CCDC134 (coiled-coil domain containing 134)
- CCDC186 (coiled-coil domain containing 186)
- CD3D (CD3 delta subunit of T-cell receptor complex)
- CD53 (CD53 molecule)
- CDK20 (cyclin dependent kinase 20)
- CDKL3 (cyclin dependent kinase like 3)
- CENPO (centromere protein O)
- CIDEB (cell death inducing DFFA like effector b)
- CLDN11 (claudin 11)
- CLDN15 (claudin 15)
- CPZ (carboxypeptidase Z)
- CYP17A1 (cytochrome P450 family 17 subfamily A member 1)
- DCAF4 (DDB1 and CUL4 associated factor 4)
- DTX2 (deltex E3 ubiquitin ligase 2)
- DUSP2 (dual specificity phosphatase 2)
- DUSP9 (dual specificity phosphatase 9)
- ERCC4 (ERCC excision repair 4, endonuclease catalytic subunit)
- FOXO4 (forkhead box O4)
- GAL3ST4 (galactose-3-O-sulfotransferase 4)
- GAN (gigaxonin)
- GCNT3 (glucosaminyl (N-acetyl) transferase 3, mucin type)
- GPR21 (G protein-coupled receptor 21)
- GREB1L (GREB1 like retinoic acid receptor coactivator)
- GUSBP3 (GUSB pseudogene 3)
- H2AC16 (H2A clustered histone 16)
- H2AC4 (H2A clustered histone 4)
- HHAT (hedgehog acyltransferase)
- IHH (Indian hedgehog signaling molecule)
- IL33 (interleukin 33)
- INO80D (INO80 complex subunit D)
- ITGA10 (integrin subunit alpha 10)
- KCNB1 (potassium voltage-gated channel subfamily B member 1)
- KIAA0513 (KIAA0513)
- LIMD2 (LIM domain containing 2)
- LOC100131532 (uncharacterized LOC100131532)
- LPAR6 (lysophosphatidic acid receptor 6)
- LRP5L (LDL receptor related protein 5 like (pseudogene))
- LRRC2 (leucine rich repeat containing 2)
- LRRC37A3 (leucine rich repeat containing 37 member A3)
- LRRK1 (leucine rich repeat kinase 1)
- LY86 (lymphocyte antigen 86)
- LYL1 (LYL1 basic helix-loop-helix family member)
- MBTD1 (mbt domain containing 1)
- MMP9 (matrix metallopeptidase 9)
- MMRN2 (multimerin 2)
- MRPL41 (mitochondrial ribosomal protein L41)
- NAA80 (N-alpha-acetyltransferase 80, NatH catalytic subunit)
- NGF (nerve growth factor)
- NPY1R (neuropeptide Y receptor Y1)
- NTNG1 (netrin G1)
- OR12D2 (olfactory receptor family 12 subfamily D member 2)
- PACC1 (proton activated chloride channel 1)
- PAK3 (p21 (RAC1) activated kinase 3)
- PALMD (palmdelphin)
- PCDHGB5 (protocadherin gamma subfamily B, 5)
- PIGQ (phosphatidylinositol glycan anchor biosynthesis class Q)
- PIN1P1 (peptidylprolyl cis/trans isomerase, NIMA-interacting 1 pseudogene 1)
- PIP (prolactin induced protein)
- PLA2G1B (phospholipase A2 group IB)
- PRRG4 (proline rich and Gla domain 4)
- RNF39 (ring finger protein 39)
- RWDD2A (RWD domain containing 2A)
- S100A3 (S100 calcium binding protein A3)
- SCNN1G (sodium channel epithelial 1 subunit gamma)
- SCUBE3 (signal peptide, CUB domain and EGF like domain containing 3)
- SEMA7A (semaphorin 7A (JohnMiltonHagen blood group))
- SLC12A5 (solute carrier family 12 member 5)
- STXBP5L (syntaxin binding protein 5L)
- SUSD4 (sushi domain containing 4)
- TCEAL2 (transcription elongation factor A like 2)
- TENM4 (teneurin transmembrane protein 4)
- TEP1 (telomerase associated protein 1)
- THRAP3 (thyroid hormone receptor associated protein 3)
- TNFRSF8 (TNF receptor superfamily member 8)
- TNFSF15 (TNF superfamily member 15)
- TRAC (T cell receptor alpha constant)
- TRPV1 (transient receptor potential cation channel subfamily V member 1)
- TSNAXIP1 (translin associated factor X interacting protein 1)
- TSPAN2 (tetraspanin 2)
- USP27X (ubiquitin specific peptidase 27 X-linked)
- VASP (vasodilator stimulated phosphoprotein)
- VGLL3 (vestigial like family member 3)
- WNT16 (Wnt family member 16)
- WT1-AS (WT1 antisense RNA)
- XYLT2 (xylosyltransferase 2)
- ZBTB33 (zinc finger and BTB domain containing 33)
- ZFHX2 (zinc finger homeobox 2)
- ZNF639 (zinc finger protein 639)
- ZNF721 (zinc finger protein 721)

Gene set: fludrocortisone-3785
